# Model Alveolar Soft Sarcoma GSE54729 1

Organism: Mus musculus
Source: Enrichr library RNAseq Automatic GEO Signatures Mouse
Set type: genes differentially expressed between conditions of a GEO RNA-seq study

Up-regulated or higher (250):
Dock10, Ankfn1, Gnai2, Degs1, Ddt, Atxn3, Ptma, Rnh1, Ptgds, Spg21, Cap1, Coro1c, Atp6ap2, Lgmn, Tbc1d24, 5031439G07Rik, Ndrg4, Rab27a, Gnpda1, Rab3gap2, Ctsb, Pgam1, Tmem268, Rragc, Mapk4,
Dbi, Card14, Rasl10b, Cttn, Lamp1, Nckap1, Lta4h, Grn, H3f3a, Tceal9, Cerk, Tcn2, Dedd2, Fezf1, Sae1, Cstb, Gm10409, Stx3, Sec61a1, Ftl1, Arfgef2, Dnmt1, Npc2, Lamp2, Atp6v1a,
Cox6a1, Aspg, Gpr143, Btg1, Osbp2, Gna13, Mfsd1, Twf1, Tlnrd1, Impact, Pafah2, Scd2, Mcoln3, Cd63, Bace2, Msn, Abr, Slc25a44, Gnptab, Plxnb2, Pmel, Septin3, Eps8, Slc25a5, Pdxk,
Uap1l1, Gla, Smpd1, Neu1, Pdia3, Pacc1, Mindy2, Edem1, Napa, Gm8281, Fam91a1, Ddhd2, Cnn3, Slc2a1, Rragb, Pip4k2c, Hexa, Apoe, Tspan5, Timp2, Zdhhc2, Smpd2, Anxa5, Rrp1, Hif1a,
Slc38a1, Uxs1, Pi4ka, Gns, Atp6v0d1, Ube2q1, Arl6ip1, Cdh4, Kif3b, Tram1, Ccnd1, Ttyh2, Pfkp, Erlin2, Lhfpl2, Itgb3, Trim37, Vipas39, Actg1, B2m, Mtpn, Bri3bp, Tuba1c, Spp1, Fuca2,
Insig1, Sfxn1, Atp6v1c1, Crabp2, Adcyap1r1, Pfkfb2, Tuba1b, Actb, Eno2, Lgals3, Tpm4, Ret, Ccdc93, Gas2l3, Nup50, Dusp4, Ppm1h, Kifc3, Tubb5, Atxn10, Hmox1, Atp11a, Id2, Dmxl2, Ctsl,
Tbx1, Fnip2, Slc25a39, Mreg, Gpnmb, Rorb, Scpep1, Optn, Dstn, Soat1, Hs6st1, Tspan10, Pgrmc1, Akt1, Stmn1, Syngr1, Peds1, Hk1, Mgat4b, Atp6v1b2, Pdpn, Ywhaq, Mt1, Ppargc1a, Aig1,
Eno1, Cmtm4, Ywhaz, Cdk4, Ckb, Gm3488, Lyset, Ssbp4, Zic1, Ywhah, Cfl1, Myo5a, Nsmce2, Trim2, Sirpa, Atp6v1h, Il16, Tgoln1, Man2b2, Dkk3, Washc5, Gm2974, Nptxr, Aqp3, Myl12b,
Plxna4, Sh3bp4, Prps2, Hgsnat, Cln5, Akap19, Eif2ak3, Arf6, Os9, Rassf8, Prkag2, Slc20a1, Man2b1, Ctsd, Lrp12, Slc7a5, Cers6, Tmeff1, Cep135, Telo2, Rai14, Wdr91, Acsl5, Frk, Dpp7,
Diras2, Tkt, Gm3020, Kbtbd11, Gnb1, Gabarapl1, Stk39, Plpbp, C2, Oxct1, Akap12, Tgfb2, Renbp, Rpl3, Ppp2r2c, Cox8a, Clcn5, Sytl2, Zfp655, Atp5if1, Eef1a1, Slc6a17, Ifi30, Atp6v0c, Dipk2a

Down-regulated or lower (250):
Deptor, Macrod1, Shisa4, Epm2a, Smco1, Ryr1, Srpk3, Smpx, Adipoq, Tigar, Dmd, Ky, Synpo2l, Casz1, Scrn3, Ckm, Vgll2, Pkia, Eno3, Stac3, Camk2g, Hjv, Klhl8, Sypl2, Hrc,
Ampd1, Psme4, Jph2, Pfkfb1, Actc1, Ppp1r3c, Rpl3l, Egf, Sync, Txlnb, Tbx15, Sel1l3, Pde7a, Cep85l, Ccdc9b, Trdn, Phkg1, Atp2a1, Myl1, Abca8a, Fbxo40, Sgca, Nexn, Reep1, Ppp2r3a,
Cavin4, Mybpc2, Styxl2, Popdc2, Svil, Pde4dip, Asb12, Ube2d1, Dpt, Art1, Cacnb1, Tpm2, Mylk2, Chrnb1, Bin1, Arhgap20, Synpo2, Tmem233, Agl, Pygm, Smyd1, Dnajc21, Cilp, Hoxc10, Shisa2,
Abcb4, Sh3bgr, Hmcn2, Myh1, Tnnc2, Cap2, Lbx1, Hoxa10, Atp1b4, Itgb1bp2, Cyp4f39, Myoz1, Dnajb5, Mlip, Tnni2, Ablim2, Ganc, Myh2, Me1, Unc45b, Lrrc30, Cped1, Hspb6, Ptp4a2, Prkag3,
Myf6, Myh4, Tmcc1, Myom1, Gpt2, Lrrc20, Plin4, Pgam2, Asb2, Dnase1l1, Ucp3, Mstn, Smtnl2, Nrap, Eml1, Dhrs7c, Homer1, Tcap, E2f6, Phtf2, Narf, B3galnt2, Amy1, Tspan8, Map2k3,
Slc28a2, Cav1, Dgat2, Ankrd9, Rilpl1, Scn4a, Myot, Mybpc1, Cuedc1, Ttn, Zfp106, Asb10, Maf, Hoxa9, 2310002L09Rik, Acta1, Klhl31, Asb11, D830039M14Rik, Jsrp1, Ntmt2, Dcaf6, Rxrg, Kcnc4, Actn3,
Kbtbd13, Phkb, Asph, Trim54, Prkab2, Kctd15, Carnmt1, Ca3, Snta1, Myom2, Cmya5, Klhl40, Txnip, Rtn2, Apobec2, Cdnf, Tnnt3, Mylpf, Neb, Fndc1, Des, Tmem182, Ankrd23, Tpm1, Ehbp1l1,
Mbnl1, Six1, Gm8424, Rnf150, Trim7, Ddit4l, Cacng1, Chodl, Rbm38, Dhdh, Mypn, Coq8a, Popdc1, Pacsin3, Cacna2d1, Gpd1, Amotl1, Styx-ps, Mef2c, Pla2g4e, Filip1l, Cmbl, Usp13, Ciroz, Map2k6,
Coq10a, Cacng6, Adprhl1, Mlf1, Myadml2, Sgcg, Paip2b, Mup10, Trim55, Srl, Mb, Xirp2, Mss51, Tmod4, Pgm2, Pdlim5, Fsd2, Ldb3, Perm1, Tmem38a, Nfix, Capn3, Klhl30, Clcn1, Jph1,
Ccdc50, Msrb3, Fem1a, Synm, Rcsd1, Prrx1, Fitm1, Samd4, Gsn, Trim72, Mylk4, Casq1, Ccl21a, Ank1, Pdlim3, Fxr1, Phka1, Mapk12, Prkar2a, Alpk3, Fbp2, Asb14, Cd55, Myh14, Klhl41

Study: GSE54729
